Set: LJP007 A375 24H-DCC-2036-10
Species: Homo sapiens
Database: Enrichr library LINCS L1000 Chem Pert
Set type: genes differentially expressed after treatment with a drug or compound
Resource: https://clue.io/

Up-regulated or higher (159):
A2M, ADCY1, ANKRD11, AQP9, ARHGEF4, ARPP19, ARPP21, ASPN, ATF3, ATM, ATP1A2, BEX1, BHLHE40, CD52, CD99, CDH1, CHL1, CHST15, CLDN5, COBL, COL1A1, COL2A1, CPE, CTNNB1, CXADR,
CXCL8, CYRIA, DCN, DDHD2, DDX3Y, DKK3, DSP, EDNRA, EGFL6, EMP1, ENC1, ESR1, ETS2, EXPH5, FBLN1, FGA, FGB, FGFR3, FGG, FZD10, GADD45A, GALNT12, GCLC, GLI2, GLUL,
GMFG, GPATCH8, GPM6B, GPRASP1, GREM1, GUSBP3, HBB, HLA-DQA1, HLA-DQB1, HLA-F, HLX, HMOX1, HP, HSP90B1, HSPA13, ID4, IGF1, IGHD, IGKV1-5, IGKV4-1, IGL, IGLJ3, IL1RN, JUN, JUP,
KCND3, KCNJ2, KDM5D, KLF10, KLF4, KRT19, KRT6A, LAMP5, LCN2, LEF1, LRRC17, LRRC37A3, LTBP1, LTF, MAFB, MAPT, MDK, MDM2, MEIS1, MKRN1, MMP11, MSX1, MXRA5, NAMPT, NEFH,
NFIL3, NHERF1, NID2, NPIPB3, NR4A3, NRIP1, NUPR1, OPHN1, ORM1, PCP4, PDIA3, PEG3, PENK, PFKL, PLPP3, PMAIP1, PRKCB, PTN, PTPRD, PTPRN2, RAB2A, RALB, RASGRP1, RBP1, RHOBTB3,
RPL38, RPS4Y1, RTN1, RYBP, S100A9, SCD5, SCNN1A, SELENOP, SERPINA1, SERPINA3, SFN, SLC2A3, SLC7A11, SORD, SPARCL1, SPINT1, SPON1, SST, STEAP1, STXBP6, TBC1D9B, TCF21, TCF4, TENM4, TES,
TF, TFF3, TMED10, TMEM35A, TMEM45A, TSPAN7, TXNIP, ZNF264, ZNF652

Down-regulated or lower (67):
CEMIP2, NFIB, CCNA2, TYMS, ALDH7A1, ERBB3, ZDHHC6, PKM, LIMCH1, VCAM1, NUP62, BAZ1A, TRIP13, IL13RA2, HPRT1, FOSL1, HSPA8, PLAAT3, KCNMA1, TNC, CD44, SERPINE2, MELK, GOLGA8A, SFRP1,
PRPF4, CDC25B, SLC38A2, ADGRG6, ALCAM, CCND1, PFKP, DNAJB6, SMC4, KRT7, IRS2, P4HB, EPHA2, KIF14, SOX9, TOP2A, HSPD1, DKK1, BEX3, L1CAM, HOXC10, TM4SF1, AMIGO2, UBE2A, RXYLT1,
GALE, CCN2, PA2G4, UBE3C, CMAHP, MCAM, TRIM14, SLC5A6, TFAP2B, RAB13, MICALL1, TRIP6, FEN1, WWTR1, MRPL12, NT5E, CXCL5
